Organism: Homo sapiens
Source: Harmonizome dataset CMAP Signatures of Differentially Expressed Genes for Small Molecules
Set type: small molecule perturbation
Association: gene-small molecule associations by differential expression of gene following small molecule perturbation
Measurement: gene expression by microarray

Increased expression (100):
TBC1D31, ANXA2P3, MINDY3, CNDP2, BEGAIN, ARHGEF6, UTY, HCG26, LARP1, IL1RN, GSE1, TRIM10, TDG, ZNF783, KRT32, NR4A1, MOB3B, SLC25A14, FAM234B, PAK3, TNFRSF10B, PRKRIP1, HEATR1, FGF4, OSGEPL1,
CCN3, KLHDC10, VPS33A, STX2, GMDS, MANBA, PKNOX2, PCIF1, ATP6V1C1, ADSL, ZKSCAN5, PGK1, STAB2, SBF1, HIRIP3, CBFA2T2, PLAUR, DIP2C, CEACAM3, ENC1, AGPAT5, VPS39, RPS6KB1, DYRK4, NAA38,
PGAP2, DPYSL3, NTAN1, CTNNBIP1, CASP8, LDHC, OSBPL3, STAC, PIK3C2A, HMOX2, ST13, SOCS5, ARHGEF15, NTRK3, MYH10, CAPZA2, EPOR, PNRC1, FNDC3A, NUCB2, DAXX, INTS12, WHR1, TAF5L, ESRP2,
DXO, C6orf47, AGGF1, TRAK2, MACROH2A2, WDR11, AQP3, CALD1, RAD51AP1, DHFR, ITGA5, CAMK1G, AHCYL2, PLAC1, RBBP6, PDCD2, SIK3, RUNX1T1, GPRIN2, TMEM94, NMB, USP6, RMND5A, CDT1, SLC23A2

Decreased expression (98):
ABI3BP ACBD4 ADAP2 ADTRP ALKBH4 AMT ANKRD36B ANKRD40 ASCC2 BANP CA11 CA7 CCNA1 CCNP CCT6B CCZ1 CD1A CFAP74 CNTNAP1 DLEU1 DNAJC1 DOLK EAPP ELAVL2 EPS8L3
ETV7 FBXL2 FBXW4 FRS3 FSCN3 G6PC2 GAST GBF1 GBX2 GPR21 GTF2H3 H2AC25 H2BC4 HAS2 HELLS HMX1 HOXC11 IFIT2 KIFC1 KLF15 KLHL21 KLHL3 LHX6 LRRC37A3 MAP7D1
MAPK10 MAPKBP1 MLST8 MTARC1 MTR MYBL2 NALF2 NAP1L4 NARF NELL2 NFKB1 NPDC1 NUDT11 NXN OMG OSBPL11 OVGP1 P2RY2 PANK4 PAQR4 PHKG2 PIGK PIGR PLCXD1 PPDPF
RAD54L RASSF8 RBBP5 RBM4B RFNG RPAP2 RSF1 SCNM1 SDC3 SERPINH1 SLC12A9 SLC27A5 SNAPC2 SPATS2 TAF15 TGFBRAP1 UBOX5 UNC13B VASP VIPR1 ZC3H3 ZDHHC6 ZFP36

Gene set: genistein-703
